Organism: Homo sapiens
Source: Enrichr library LINCS L1000 CRISPR KO Consensus Sigs
Set type: genes differentially expressed after knockdown, knockout, mutation or overexpression of the named gene
Resource: https://maayanlab.cloud/sigcom-lincs/#/Download

Up-regulated or higher (244):
EFHC2, TNNT1, FCN1, STXBP2, PJA2, ATP2B1, ALDH3B2, VASP, STAR, FST, CCN5, SHB, SPINT2, NRGN, ENC1, CLGN, DLD, RTN2, IFRD2, SCYL3, IL10RB, SLC5A6, NINJ2, CD48, CALML5,
ARF5, SAMSN1, COMMD8, PNMA2, CLDN3, SUB1, LAPTM5, SELENOW, PI3, RNASEH2A, DLK1, PPP1CB, NXN, PBX1, SNRPB, PLK2, SLN, POLR2I, SERBP1, GALNT6, FPR1, MEIS2, NSG1, LMNB1, NREP,
SLC39A4, TMPRSS3, TMEM45A, EIF5A, DHCR7, LRRC15, CLDN4, S100A7, NMU, GLTP, GAS2, QPRT, TPM4, CKAP4, IFITM2, DCAF10, RBM3, LTF, TK1, ARG1, MCTP1, ANXA3, TUBA4A, RBP1, THEMIS2,
JUNB, FBN1, AIF1, CILP, PGK1, MYBPC1, TYRP1, ERBB4, PRMT1, MFAP2, SLC25A11, FABP7, MYBPC2, ABHD11, F2RL1, FAM171A1, GUK1, UQCRFS1, MYH2, PHYH, COLEC11, BIRC5, GALNT10, RHOB, METRN,
IGFBP1, KRT23, ACTN1, COQ2, NR1D2, GPR88, CHST15, TMSB15A, CEMIP, RPA3, GPR37, EFNB2, EMX2, EXT1, FASTKD3, LAMP5, PROM1, MB, POLR2L, SLC25A24, IQGAP2, TLR7, CLDN10, TIMM9, APOBEC3A,
GAS1, CNN2, MAPK1IP1L, PRPF4, HTRA1, HNMT, S100A8, POMZP3, SLC35A3, ICAM2, DACH1, ZNF274, MARCKS, NEFH, CXCL12, CSTA, SERPINB2, PEG10, SMAD1, SLPI, KLK7, ANXA6, LSP1, SDC1, RFC2,
CRABP1, APLP1, RNF144A, HBB, PADI2, TAGLN2, TIMM22, PRSS8, BMP4, TYMS, HLA-DQA1, PEA15, GCA, ETFA, CCNB1IP1, CRIP1, CX3CR1, WASHC4, MLF1, GATM, IDH2, ARRB2, PMVK, GLS, SNX17,
HLF, KLHL41, SUMO3, TWF2, DCN, LILRA2, PON3, SNRPG, KLK5, THBS1, MRPS12, MRPS16, AK4, EVI2A, APH1A, MAD2L1, ST6GALNAC5, ALDOA, ITGAE, CDKN3, S100A9, DHRS2, SCGB2A1, DPYD, FCER1A,
ADORA2B, RAB27A, PPP1CA, ENPP4, CHCHD2, TNNC2, KRT16, CRABP2, KLK8, PPID, USP1, UBE2M, RNPS1, RAB33A, GLO1, CEACAM8, NCAPD2, TMEM14B, IFITM3, IMPA2, FLG, ANO3, MDK, GUCY1B1, EREG,
DLGAP5, GNB2, POLE2, PLAC8, KLK6, NUAK1, POLE3, CDC42, CYTIP, TDO2, PEG3, AP1M2, AURKB, RXYLT1, TGFB1, KLHDC3, PITX1, SFN, ERH

Down-regulated or lower (246):
CTBP2, LONP2, C3, MT1H, VIM, CES1, MAOA, SNX1, CXCL8, TENT5A, TGFBI, MFSD12, IGFBP5, OGA, TAX1BP1, PLAT, JMJD6, SLC35D1, RABEP2, RBPMS, PAN2, PSMD11, LAMP1, HBEGF, SMAD3,
CYP4B1, IRS2, SPRY2, COL14A1, IL6, TFF3, UST, KRT18, GREM1, CDK2, SERPING1, MT1F, PDZK1, MCAM, OGT, GLUL, KLF9, RSRP1, PIR, AKAP12, CCDC86, TGFBR3, EPS8, SFRP1, KMT2A,
RSRC2, BMP2, UCHL1, SERPINA1, TMEM176B, CD320, ARHGEF6, CREB3L2, GCLC, GBP2, PNISR, ASPH, SPOCK1, LEF1, PICALM, APOD, SPON2, CXCL9, TMT1A, MMP12, SASH1, C1S, TNFAIP6, NR1H3, MMP9,
SMARCC2, ATP6V1C1, ZMYND8, TNC, TJP2, MXI1, CEACAM6, RBM6, CD99, MITF, ALDH1A3, MAST4, HSPB8, GPC3, MMP1, TTC39A, CXCL13, ASNS, FOXJ3, IFI27, MT1M, ADIRF, APLP2, OFD1, PIGG,
HMBOX1, TBX3, MATN2, IGF1R, TNS1, RAP1GAP, HAPLN1, MT1X, GLA, GZMA, TIMP3, GEM, PHLDA2, TMEM47, ITGA6, MXRA5, SCPEP1, BTG1, MX1, CEACAM7, LRP4, TMEM100, CDK5RAP3, MAF, SDC2,
SERINC5, MET, CDH1, G0S2, LRRFIP1, A2M, FGB, WEE1, SLC20A1, TSPAN13, LGALS3BP, CD9, IKBKE, RGS5, NT5E, SEC62, AQP1, NOTCH2NLA, CCL20, PPARG, BPGM, HSPA1A, STK17A, GSN, SPRED2,
FBLN1, REG1A, DUSP5, EMP1, SLC30A1, S100A10, ZFC3H1, MSMB, CXCL10, CHRDL1, PLPP1, TGM2, FAM13A, COL15A1, TMEM87A, RPS4Y1, ST3GAL5, BEX1, APOL1, STC1, RGCC, AQP3, ZC3HAV1, WDR26, APOLD1,
SAT1, FOXF1, PCSK5, MAGEA3, PIK3CA, ADCY9, NPY1R, CCNL1, BCL6, CRYAB, HLA-DRA, MT1G, ITIH5, MXRA7, KCNJ16, TACC2, GAREM1, CHAC1, MAGEA1, MYH11, PLAAT4, SORD, ITM2A, NUDT9, TUBB6,
EDRF1, MT1E, PACSIN2, TCIM, FHL1, GABARAPL1, TAP1, STX16, CTSL, NTRK2, PFKFB3, CXADR, PHIP, RBM34, GOLGA8A, XPO7, PNN, POSTN, ARHGEF7, PTN, SLC16A4, KANK1, FABP4, VAMP1, MICAL1,
ZBTB16, ASS1, LPP, GPRC5A, TBL1XR1, MAMLD1, MGP, CDKN1A, RNF128, PLAAT3, SNTB2, AKR1C1, MICALL2, MID1, FN1, SPINK1, FAXDC2, NPIPA1, EIF5B, NOTCH2, PLAU

Gene list: BACH2
